Organism: Homo sapiens
Source: Harmonizome dataset Tahoe Therapeutics Tahoe 100M Perturbation Atlas
Set type: drug perturbation
Association: gene-drug perturbation associations by differential expression of gene following drug perturbation
Measurement: gene expression by RNA-seq

Increased expression (100):
- NAMPT (nicotinamide phosphoribosyltransferase)
- TRIO (trio Rho guanine nucleotide exchange factor)
- ELL2 (elongation factor for RNA polymerase II 2)
- MYH9 (myosin heavy chain 9)
- NAV2 (neuron navigator 2)
- FNDC3B (fibronectin type III domain containing 3B)
- STAT1 (signal transducer and activator of transcription 1)
- NPM1 (nucleophosmin 1)
- HIF1A (hypoxia inducible factor 1 subunit alpha)
- OGA (O-GlcNAcase)
- TENT5A (terminal nucleotidyltransferase 5A)
- GBE1 (1,4-alpha-glucan branching enzyme 1)
- PLOD2 (procollagen-lysine,2-oxoglutarate 5-dioxygenase 2)
- ZNF292 (zinc finger protein 292)
- VEGFA (vascular endothelial growth factor A)
- UBA6 (ubiquitin like modifier activating enzyme 6)
- UGCG (UDP-glucose ceramide glucosyltransferase)
- IGFN1 (immunoglobulin like and fibronectin type III domain containing 1)
- TOP2A (DNA topoisomerase II alpha)
- PDE10A (phosphodiesterase 10A)
- P4HA1 (prolyl 4-hydroxylase subunit alpha 1)
- DCBLD2 (discoidin, CUB and LCCL domain containing 2)
- MYOF (myoferlin)
- MXI1 (MAX interactor 1, dimerization protein)
- MKI67 (marker of proliferation Ki-67)
- ARRDC3 (arrestin domain containing 3)
- RB1CC1 (RB1 inducible coiled-coil 1)
- ATP13A3 (ATPase 13A3)
- HSP90AB1 (heat shock protein 90 alpha family class B member 1)
- GOLGA4 (golgin A4)
- HNRNPU (heterogeneous nuclear ribonucleoprotein U)
- PRELID2 (PRELI domain containing 2)
- MSN (moesin)
- SPTBN1 (spectrin beta, non-erythrocytic 1)
- AKAP12 (A-kinase anchoring protein 12)
- ESYT2 (extended synaptotagmin 2)
- BASP1 (brain abundant membrane attached signal protein 1)
- STC1 (stanniocalcin 1)
- TNIP1 (TNFAIP3 interacting protein 1)
- FLOT1 (flotillin 1)
- CENPF (centromere protein F)
- ANLN (anillin, actin binding protein)
- BNIP3 (BCL2 interacting protein 3)
- LRRFIP1 (LRR binding FLII interacting protein 1)
- CEP250 (centrosomal protein 250)
- FHIP1A (FHF complex subunit HOOK interacting protein 1A)
- USP9X (ubiquitin specific peptidase 9 X-linked)
- SNX9 (sorting nexin 9)
- NGLY1 (N-glycanase 1)
- ITGB1 (integrin subunit beta 1)
- SETD5 (SET domain containing 5)
- CADM1 (cell adhesion molecule 1)
- DUSP5 (dual specificity phosphatase 5)
- XRN1 (5'-3' exoribonuclease 1)
- CDCP1 (CUB domain containing protein 1)
- WDFY1 (WD repeat and FYVE domain containing 1)
- IFIT3 (interferon induced protein with tetratricopeptide repeats 3)
- SPAG9 (sperm associated antigen 9)
- ARFGEF3 (ARFGEF family member 3)
- OPTN (optineurin)
- MMP12 (matrix metallopeptidase 12)
- HELZ (helicase with zinc finger)
- EIF2AK2 (eukaryotic translation initiation factor 2 alpha kinase 2)
- TAF15 (TATA-box binding protein associated factor 15)
- PNISR (PNN interacting serine and arginine rich protein)
- RAI1 (retinoic acid induced 1)
- WDR26 (WD repeat domain 26)
- KIF4A (kinesin family member 4A)
- ZMYND8 (zinc finger MYND-type containing 8)
- PTBP3 (polypyrimidine tract binding protein 3)
- AFDN (afadin, adherens junction formation factor)
- YEATS2 (YEATS domain containing 2)
- COL8A1 (collagen type VIII alpha 1 chain)
- SDK1 (sidekick cell adhesion molecule 1)
- SMAD3 (SMAD family member 3)
- CDK19 (cyclin dependent kinase 19)
- XPO1 (exportin 1)
- ADM (adrenomedullin)
- AMPD3 (adenosine monophosphate deaminase 3)
- TXNIP (thioredoxin interacting protein)
- POLR2A (RNA polymerase II subunit A)
- ANKRD36 (ankyrin repeat domain 36)
- FLNB (filamin B)
- ERRFI1 (ERBB receptor feedback inhibitor 1)
- SDC4 (syndecan 4)
- PRRC2C (proline rich coiled-coil 2C)
- YWHAZ (tyrosine 3-monooxygenase/tryptophan 5-monooxygenase activation protein zeta)
- DSCAM (DS cell adhesion molecule)
- SYAP1 (synapse associated protein 1)
- FAM13A (family with sequence similarity 13 member A)
- H1-4 (H1.4 linker histone, cluster member)
- CKAP5 (cytoskeleton associated protein 5)
- LOXL2 (lysyl oxidase like 2)
- IGF2R (insulin like growth factor 2 receptor)
- SYNCRIP (synaptotagmin binding cytoplasmic RNA interacting protein)
- CCNL1 (cyclin L1)
- UBR2 (ubiquitin protein ligase E3 component n-recognin 2)
- ABCA5 (ATP binding cassette subfamily A member 5)
- RBM39 (RNA binding motif protein 39)
- JMJD1C (jumonji domain containing 1C)

Decreased expression (100):
- VIM (vimentin)
- GAPDH (glyceraldehyde-3-phosphate dehydrogenase)
- FTL (ferritin light chain)
- FTH1 (ferritin heavy chain 1)
- GLIS3 (GLIS family zinc finger 3)
- TMSB10 (thymosin beta 10)
- IGFBP3 (insulin like growth factor binding protein 3)
- IQCJ-SCHIP1 (IQCJ-SCHIP1 readthrough)
- HMGA2 (high mobility group AT-hook 2)
- LOC112694756 (uncharaterized LOC112694756)
- IER3 (immediate early response 3)
- HSPA5 (heat shock protein family A (Hsp70) member 5)
- VCL (vinculin)
- EGR1 (early growth response 1)
- LDHA (lactate dehydrogenase A)
- CTSD (cathepsin D)
- HLA-A (major histocompatibility complex, class I, A)
- ZSWIM6 (zinc finger SWIM-type containing 6)
- RPL35A (ribosomal protein L35a)
- RPLP1 (ribosomal protein lateral stalk subunit P1)
- RPLP0 (ribosomal protein lateral stalk subunit P0)
- TPT1 (tumor protein, translationally-controlled 1)
- BICC1 (BicC family RNA binding protein 1)
- INTS6 (integrator complex subunit 6)
- SLC38A2 (solute carrier family 38 member 2)
- RPS24 (ribosomal protein S24)
- TAPBP (TAP binding protein)
- POTEF (POTE ankyrin domain family member F)
- CDH13 (cadherin 13)
- SPARC (secreted protein acidic and cysteine rich)
- RPS6 (ribosomal protein S6)
- PALLD (palladin, cytoskeletal associated protein)
- GNB1 (G protein subunit beta 1)
- PHLDA1 (pleckstrin homology like domain family A member 1)
- NABP1 (nucleic acid binding protein 1)
- EIF1 (eukaryotic translation initiation factor 1)
- LOX (lysyl oxidase)
- PNRC1 (proline rich nuclear receptor coactivator 1)
- SCD (stearoyl-CoA desaturase)
- PTPRK (protein tyrosine phosphatase receptor type K)
- SFRP1 (secreted frizzled related protein 1)
- RAB7A (RAB7A, member RAS oncogene family)
- VDAC1 (voltage dependent anion channel 1)
- PKM (pyruvate kinase M1/2)
- HLA-B (major histocompatibility complex, class I, B)
- HSP90B1 (heat shock protein 90 beta family member 1)
- EXT1 (exostosin glycosyltransferase 1)
- HMGA1 (high mobility group AT-hook 1)
- SERPINE1 (serpin family E member 1)
- CD44 (CD44 molecule (IN blood group))
- COL5A1 (collagen type V alpha 1 chain)
- HLA-E (major histocompatibility complex, class I, E)
- NHS (NHS actin remodeling regulator)
- ASTN2 (astrotactin 2)
- MAGI2 (membrane associated guanylate kinase, WW and PDZ domain containing 2)
- RPL27A (ribosomal protein L27a)
- SAMD3 (sterile alpha motif domain containing 3)
- RPL28 (ribosomal protein L28)
- MARCKS (myristoylated alanine rich protein kinase C substrate)
- SOX5 (SRY-box transcription factor 5)
- PALM2AKAP2 (PALM2 and AKAP2 fusion)
- ACTG1 (actin gamma 1)
- LOC102724023 (glutamine amidotransferase class 1 domain containing 3B)
- APLP2 (amyloid beta precursor like protein 2)
- TIMP2 (TIMP metallopeptidase inhibitor 2)
- GPC6 (glypican 6)
- EDIL3 (EGF like and discoidin domains 3)
- RPL39 (ribosomal protein L39)
- ITGA3 (integrin subunit alpha 3)
- UBC (ubiquitin C)
- RACK1 (receptor for activated C kinase 1)
- PAPPA (pappalysin 1)
- LGALS3BP (galectin 3 binding protein)
- YBX1 (Y-box binding protein 1)
- CANX (calnexin)
- IARS1 (isoleucyl-tRNA synthetase 1)
- TPM1 (tropomyosin 1)
- S100A9 (S100 calcium binding protein A9)
- RPL12 (ribosomal protein L12)
- RPL34 (ribosomal protein L34)
- LAMC1 (laminin subunit gamma 1)
- ADAM12 (ADAM metallopeptidase domain 12)
- MAP1B (microtubule associated protein 1B)
- ZBTB20 (zinc finger and BTB domain containing 20)
- AGAP1 (ArfGAP with GTPase domain, ankyrin repeat and PH domain 1)
- IFITM3 (interferon induced transmembrane protein 3)
- ZCCHC7 (zinc finger CCHC-type containing 7)
- ZFP36L1 (ZFP36 like 1 zinc finger CCCH-type)
- RPS13 (ribosomal protein S13)
- KRT19 (keratin 19)
- RPS8 (ribosomal protein S8)
- IMMP2L (inner mitochondrial membrane peptidase subunit 2)
- SMAD2 (SMAD family member 2)
- EFNA5 (ephrin A5)
- RPS14 (ribosomal protein S14)
- DDIT3 (DNA damage inducible transcript 3)
- SLC38A1 (solute carrier family 38 member 1)
- TRIM55 (tripartite motif containing 55)
- LMAN1 (lectin, mannose binding 1)
- ARIH1 (ariadne RBR E3 ubiquitin protein ligase 1)

Set: Topotecan (hydrochloride)_SNU-423
Topotecan (hydrochloride) perturbation in SNU-423 cell line (Tahoe Therapeutics)
